Nascent-Seq Drb-Treated Untreated U2Os GSE105815 3
Homo sapiens, Enrichr library RNAseq Automatic GEO Signatures Human

Study: GSE105815
Set type: genes differentially expressed between conditions of a GEO RNA-seq study

Up-regulated or higher (250):
AC005336.5, AC018641.7, AC074367.1, AC171558.1, ACKR3, ADAM7, AICDA, AKAP7, AL137860.1, ALDH7A1, ALDOB, ANAPC4, APH1B, APOBEC3D, ARMC7, ARMH1, ASNSD1, ATP6V1G2, ATP8A1, BCL11B, BEND3P1, BMPR1B, C1D, C21orf91, C2orf69P1,
C6orf136, CACHD1, CACNB4, CCDC117, CCDC121, CCN3, CCZ1B, CDKN1B, CDS1, CFAP44, CGGBP1, CHI3L2, CHMP1B, CIBAR1, CKAP2, CROT, CSRNP3, CT476828.20, CTNND1, CXXC4, CYP26B1, DDX11L10, DLG2, DNAI3, DNAJB4,
DNAJC15, DYNC1I1, DYNLL2, EBF1, ECHDC1, EHF, EIF4EBP1P1, EIF4EBP2, ELAVL2, ENC1, EPHA4, ESAM, FAABTP, FAM13C, FAM169A, FASTKD1, FBXL22, FERMT2, FGFR1OP2, FRAS1, FREM2, FRG1DP, FRMD3, FXYD6, GAPDHP32,
GATM, GCNT1, GJA1, GJA9, GLTPD2, GOLT1B, GPBP1, GPR158, GTF2A1, GTF2IP1, GTF2IRD2P1, GUSBP9, H4C15, HAS2, HEXB, HMGB3P18, IDH1, IFT70A, IKZF2, IL23R, IREB2, ITGB8, JAKMIP2, JAM2, KCNA1,
KCNJ5-AS1, KCNMB3, KIF26B, KLHL2, LCTL, LDHBP1, LDLRAD4, LETMD1, LGALSL, LRRC8D, MAF, MAGOHB, MAP3K8, ME1, MEIS1, MGAM2, MISFA, MRPL30, MTURN, NEFL, NFIA, NLRP11, NR1I2, NRAS, NREP,
NUTM1, OFD1, OR51B2, OXGR1, PAH, PAN3, PANK3, PBX1, PCDH18, PDGFRA, PEX12, PHB1P5, PHF21A, PIK3R3, PKIA, PLCB1, PPM1H, PRICKLE4, PRSS12, PRUNE2, PSD3, PTEN, PUS3, PYROXD2, PYURF,
RAB30, RAB39A, RAB7B, RASGEF1B, RASSF4, RBM17P1, RCAN3, RFC4, RFPL4AP5, RGS1, RIT1, RNF150, RNF43, ROCK2, ROR1, RP11-119F7.3, RP11-261B23.1, RP11-27I1.4, RP11-29H23.5, RP11-383G6.4, RP11-49K24.6, RP11-554D14.2, RP11-568K15.1, RP11-613C6.4, RP11-613F22.6,
RP11-77K12.5, RP11-849F2.7, RP11-89K11.1, RP4-706A16.3, RPL35AP23, RPL9, RSPH4A, SAXO6, SCD, SERF1B, SESN3, SGK1, SH3BP4, SH3BP5, SIRAL1, SLC22A5, SLC2A12, SLC2A14, SLC39A9, SLCO4C1, SLFN12, SMIM11B, SOCS5P4, SOS1, SOX2,
SOX4, SOX5, STK38L, STX7, SYT1, TBCEL, TBPL1, TCF4, TET1, TIGD2, TMEM131L, TMEM161B, TMEM167A, TMEM37, TNS3, TPMTP2, TRAM1L1, TRERF1, TRIM59, TSLIG2, TTC28, TTC9C, TUBAP2, UBA3, UBE2H,
UCP2, VPS39, WNT11, YPEL2, ZBED3, ZBTB14, ZFHX4, ZMPSTE24, ZNF226, ZNF326, ZNF454, ZNF572, ZNF606, ZNF608, ZNF652, ZNF658B, ZNF660, ZNF678, ZNF703, ZNF75A, ZNF773, ZNF860, ZSCAN31, ZXDA, ZXDB

Down-regulated or lower (249):
ABCC3, ABHD17A, ABTB1, AC004840.8, ACTG1P13, ACTN1, ADGRB1, ADM5, AHDC1, AHNAK2, AL589743.1, ALG12, AMIGO2, ANKRD11, ANKRD30BL, ANOS1, ARAP3, ARC, ARHGAP23, ARHGDIA, ARHGEF28, ARVCF, ATG2A, B4GALNT3, BCL2L1,
C10orf55, C8orf82, CACNA1C, CAMKK1, CARD10, CAVIN2, CBS, CCN2, CD44, CDC42EP1, CH17-296N19.1, CHKB-CPT1B, CLASRP, CLIP2, CLPB, COL13A1, COL6A3, COXFA4L2, CTD-2349B8.1, CTIF, CTTN, CYC1, CYFIP1, DBP, DDX54,
DGAT1, DGKA, DGKD, DMPK, DNAJB2, DOCK6, DOT1L, E4F1, EDC4, EEF1D, EFL1P1, EIF4G1, ETV4, EVA1A, FAM107B, FARSA, FBXL6, FGD5, FGFRL1, FIZ1, FOSB, FOSL1, FOXP3, FST, GAGE12E,
GAK, GDF15, GFPT2, GFUS, GLYCTK, GPR176, GRINA, GRK2, HAPLN2, HCFC1, HCN3, HDAC7, HIRA, HK2, HSF1, HSPA1A, IFITM10, IFRD2, IGDCC4, IGFLR1, IGSF9B, ITGA2, ITGA3, ITGB3, ITGB5,
ITGBL1, ITPA, KCNK12, KIAA1549L, KIFC3, KLC2, KRABD3, LIMS3, LMF2, LONP1, LRCH4, LRFN4, LTBP2, LTBP3, LZTR1, MAF1, MAFF, MAST4, MCF2L, MDGA1, MESP1, MICAL2, MICALL2, MIIP, MT2A,
MUS81, MYBBP1A, MYO9B, N4BP3, NAGA, NAPRT, NCOR2, NECAB2, NF2, NFKB2, NIBAN2, NNMT, NOG, NOMO2, NOTCH1, NPIPB5, NR1H2, NUTM2E, OPLAH, OSBPL5, P2RY11, PC, PCDH1, PCNX3, PDGFRB,
PDLIM7, PGP, PHLDA2, PI4KA, PKD1P1, PKD1P6, PKMYT1, PLAU, PLAUR, PLEC, PLEKHF1, PLEKHM2, PLK3, PLXNA1, PLXNA4, PLXNB2, PLXND1, PNKP, PNPLA2, POLR2A, POLRMT, PPT2-EGFL8, PRR7, PTBP1, PTPRN2,
PTPRU, PUF60, PXDN, PXN, RALGDS, RBMS2P1, RECQL4, RELB, RELN, RHOT2, RIPOR1, RP11-613M10.9, RP11-958N24.1, RP5-1187M17.10, RPS6KA4, RTEL1, S100A16, SAP25, SBF1, SBNO2, SCAP, SCN5A, SDK1, SEPTIN4, SEPTIN9,
SERF1A, SERPINA1, SERPINE1, SERTAD1, SH3BP1, SH3GL3, SH3GLB2, SH3KBP1, SH3PXD2A, SH3TC1, SHMT2, SHROOM1, SKI, SLC22A17, SLC29A1, SLCO2A1, SPATA31F1, SPC25, ST6GALNAC4, SYN1, SYTL3, TAP2, TCIRG1, TELO2, TENM2,
TEPSIN, TESK1, TFE3, TGM2, THBS1, TICAM1, TIMP1, TIMP3, TMEM255B, TMPRSS6, TRIM47, TRIM8, TUBB4B, UBE2O, UNC5B, USP20, VASN, VPS51, ZBTB45P1, ZMIZ1, ZMIZ2, ZP1, ZSWIM4, ZYX
